Organism: Mus musculus (genes given as human orthologs)
Source: Harmonizome dataset GEO Signatures of Differentially Expressed Genes for Gene Perturbations
Set type: gene perturbation
Association: gene-gene associations by differential expression of gene A following perturbation of gene B
Measurement: gene expression by microarray

Increased expression (279):
ADGRG3, ADORA2A, AK5, AKAP5, ANKRD6, ANO3, ARC, ARHGAP33, ARHGDIG, AURKB, BASP1, BCAM, BCL11B, BCO2, BFSP2, BMPER, BPGM, C1QTNF3, CACNG3, CAMKV, CARTPT, CASP14, CBLN4, CCL2, CCN2,
CCR10, CCR8, CCT4, CDH9, CDKN1A, CDO1, CHD5, CHRM1, CHRNE, CMTM8, CNIH3, COCH, CPNE5, CPNE6, CRACDL, CREG2, CRH, CRYM, CTXN1, CWH43, CYP2F1, DAPK1, DBR1, DCC, DCLK3,
DDIT4L, DDN, DLGAP2, DLX5, DMRTA2, DNAAF10, DNAJA2, DRD1, DRD2, DUSP14, DYSF, ECEL1, EGFR, EGR3, ELAPOR1, ENC1, ENDOU, EPHB6, ERC2, EVI2B, FABP4, FCN1, FLACC1, FLT4, FOXB1,
FOXG1, GABRA5, GABRP, GAPDHS, GDA, GJA4, GLRA2, GLRA4, GNG7, GPATCH3, GPATCH8, GPC5, GPR12, GPR45, GPR6, GPR83, GPR88, GREM2, GRIN2D, GRM5, GSG1L, GSTA3, GTSF1, HCRTR1, HMX3,
HOXB2, HPCA, HPCAL4, HRH3, HSPB2, HTR2C, ICAM5, IDO1, IGFALS, IL17RB, IL18RAP, IL21, INF2, INO80, IQCH, IRX6, JUNB, KCNA4, KCNA5, KCNC2, KCNIP2, KCNJ4, KCNK16, KCNK2, KCNQ5,
KCNT2, KCNV1, KHDRBS3, KIF27, KLHL10, KLK11, KRT15, LDB2, LHB, LHX2, LKAAEAR1, LOC728392, LPL, LRRTM4, LY6H, MAL2, MAST3, MEF2C, MEIS2, MEP1B, MLIP, MN1, MRPL21, MYD88, MYH7,
MYOM3, MZF1, NAA15, NECAB1, NECAB2, NEO1, NETO1, NEURL1B, NEUROD6, NGEF, NKAIN2, NLRP6, NR1I2, NTS, OPN1LW, OPRD1, ORC1, OTUD7B, PCDH11X, PCDH8, PCDHB1, PDE10A, PDE1B, PDE7B, PDE8B,
PENK, PI16, PIK3AP1, PLEKHG5, PMEPA1, PNMA2, POLR3G, PPP1R1B, PRDM14, PRICKLE2, PRKAR2B, PRKCH, PRMT7, PRRX2, PSCA, PTK2B, PTPN5, PTPRC, PYM1, QPCT, RAB20, RAB40B, RARB, RASD2, RASGEF1B,
RASGRP1, RASL10A, RASSF9, RECQL, RERG, RFX3, RGS14, RGS4, RIMBP2, RIN1, RPRML, RSPH14, RXRG, SCN3B, SCN4B, SERPINA9, SERPINB12, SH2D5, SH3GL3, SH3RF2, SHB, SHROOM2, SLC11A1, SLC12A7, SLC16A5,
SLC17A6, SLC35D3, SLC3A1, SLC43A1, SLIT1, SORCS2, SPACA3, SPATA33, SPATC1L, SPRR3, SRPX2, SST, SSTR2, ST6GAL2, ST6GALNAC5, STK26, STX1A, SUSD3, SYNDIG1L, SYT16, SYT5, TAC1, TAFA2, TAMALIN, TBR1,
TDRD9, TENM4, TMEM176B, TMEM179, TOX3, TPD52L1, TRPA1, TSPAN10, TTC32, TXLNB, UBL3, UCHL1, VGF, VIP, VSTM2A, VSTM5, WAS, WIPF3, WNT2, WNT8B, YDJC, ZC3H11A, ZCCHC12, ZDBF2, ZDHHC23,
ZNF365, ZNF691, ZNF777, ZPBP2

Decreased expression (194):
ABCA7, ABCB10, ABHD14B, ACOX3, ADAMDEC1, AFAP1L2, AKR1C4, ALDH1A2, ALOXE3, AMH, AMPD1, ARHGEF33, ASB10, ASB9, ASPDH, AURKA, BARHL2, BHLHE23, BSND, CA4, CA8, CALB2, CARD10, CBLN1, CBLN3,
CCDC57, CDC20B, CDH17, CEP76, CER1, CHD7, CHRNA6, CNKSR3, CNPY1, COL10A1, COL18A1, CPLX1, CRNKL1, CRTAM, CTBP2, CXCR6, CYP26A1, CYP27B1, DAO, DCST1, DERA, DHRSX, DNAH17, DRC11, DTX3L,
DUSP13B, DUSP5, EAF1, EN2, EPS8L1, ERICH2, EVC2, EXPH5, F2RL3, FAM107B, FAT2, FBXO24, FGF7, FIGLA, FSHB, G6PC1, GABRA6, GBA2, GBX2, GCM1, GDF10, GGACT, GGT6, GNS, GP5,
GP9, GPR183, GRM4, HERPUD1, HGFAC, HK2, HMX2, HOMER3, HOPX, HOXC10, IFI44L, IL20RB, IL2RB, IL33R, IL38, IRF5, ITGA2B, KANK2, KCNG4, KCNJ12, KCNJ13, KCNJ8, KLHL35, KRT80, LALBA,
LAMC2, LDOC1, LECT2, LHX1, LMX1A, MAB21L1, MFSD6L, MIXL1, MOGAT2, MPP4, MRGPRF, MTMR10, MYBPC3, NCCRP1, NDUFAF3, NEUROD1, NEUROD4, NEUROG2, NHLH2, NR5A1, NRK, NRROS, OR5D16, OTOG, OVOL1,
OVOL2, PAPLN, PAPPA2, PCP2, PDE11A, PDE5A, PHF7, PKIB, PKP1, PLEKHD1, PLG, PLVAP, PPP1R17, PRSS41, PTPN22, PVALB, RGL3, RGS8, RHO, RHPN1, RNF148, RNF182, ROPN1, RPS6KA1, RSKR,
RUNX1, SEC16B, SH2D4B, SHISA6, SIGLEC9, SLC1A6, SLC22A4, SLC25A13, SLC30A2, SLC35F2, SLC36A2, SLC44A4, SLC4A9, SMG5, SOX14, ST18, STAP2, STK17B, TEX12, TFAP2D, THOC1, TLE2, TMCC2, TMEM190, TMEM225,
TPO, TRIM67, TSKU, TSPAN4, TTC36, TUBA8, TUFM, UNCX, UQCR11, WFIKKN2, ZBTB24, ZFP69, ZIC1, ZIC2, ZIC5, ZNF146, ZNF473, ZNF524, ZSCAN5B

Gene list: HDH_CAG knock-in_GDS3935_569_mouse_Striatum and cerebellum
Study: GDS3935
Link: http://www.ncbi.nlm.nih.gov/geo/query/acc.cgi?acc=GDS3935
